Organism: Homo sapiens
Source: Harmonizome dataset Tahoe Therapeutics Tahoe 100M Perturbation Atlas
Set type: drug perturbation
Association: gene-drug perturbation associations by differential expression of gene following drug perturbation
Measurement: gene expression by RNA-seq

Increased expression (100):
- ERC1 (ELKS/RAB6-interacting/CAST family member 1)
- SRRM2 (serine/arginine repetitive matrix 2)
- ACTG1 (actin gamma 1)
- PTMA (prothymosin alpha)
- RPL23 (ribosomal protein L23)
- RPS12 (ribosomal protein S12)
- MED13L (mediator complex subunit 13L)
- CCN2 (cellular communication network factor 2)
- NPM1 (nucleophosmin 1)
- TRIO (trio Rho guanine nucleotide exchange factor)
- HSPA8 (heat shock protein family A (Hsp70) member 8)
- TENM3 (teneurin transmembrane protein 3)
- RPS3 (ribosomal protein S3)
- EEF1A1 (eukaryotic translation elongation factor 1 alpha 1)
- CALR (calreticulin)
- NACA (nascent polypeptide associated complex subunit alpha)
- CMIP (c-Maf inducing protein)
- HNRNPA2B1 (heterogeneous nuclear ribonucleoprotein A2/B1)
- ZFAND3 (zinc finger AN1-type containing 3)
- SMYD3 (SET and MYND domain containing 3)
- TMSB10 (thymosin beta 10)
- HLA-A (major histocompatibility complex, class I, A)
- EIF1 (eukaryotic translation initiation factor 1)
- HNRNPA1 (heterogeneous nuclear ribonucleoprotein A1)
- NEBL (nebulette)
- PRRC2C (proline rich coiled-coil 2C)
- NCAPD2 (non-SMC condensin I complex subunit D2)
- EIF4B (eukaryotic translation initiation factor 4B)
- LUC7L3 (LUC7 like 3 pre-mRNA splicing factor)
- LPP (LIM domain containing preferred translocation partner in lipoma)
- MACF1 (microtubule actin crosslinking factor 1)
- RPL37A (ribosomal protein L37a)
- AGAP1 (ArfGAP with GTPase domain, ankyrin repeat and PH domain 1)
- ZBTB20 (zinc finger and BTB domain containing 20)
- HDGF (heparin binding growth factor)
- RERE (arginine-glutamic acid dipeptide repeats)
- SETD5 (SET domain containing 5)
- FXR1 (FMR1 autosomal homolog 1)
- LOC112694756 (uncharaterized LOC112694756)
- HNRNPU (heterogeneous nuclear ribonucleoprotein U)
- CDK6 (cyclin dependent kinase 6)
- HSP90B1 (heat shock protein 90 beta family member 1)
- RPL11 (ribosomal protein L11)
- EIF4G1 (eukaryotic translation initiation factor 4 gamma 1)
- ANKRD11 (ankyrin repeat domain 11)
- PCBP2 (poly(rC) binding protein 2)
- ATP5F1B (ATP synthase F1 subunit beta)
- PGK1 (phosphoglycerate kinase 1)
- SEMA3C (semaphorin 3C)
- CENPF (centromere protein F)
- RPS21 (ribosomal protein S21)
- HIVEP2 (HIVEP zinc finger 2)
- PPP6R3 (protein phosphatase 6 regulatory subunit 3)
- ZEB1 (zinc finger E-box binding homeobox 1)
- ARID1B (AT-rich interaction domain 1B)
- CELF2 (CUGBP Elav-like family member 2)
- EXOC6B (exocyst complex component 6B)
- PICALM (phosphatidylinositol binding clathrin assembly protein)
- RPS8 (ribosomal protein S8)
- RPS19 (ribosomal protein S19)
- MEMO1 (mediator of cell motility 1)
- NDUFV2 (NADH:ubiquinone oxidoreductase core subunit V2)
- KDM6A (lysine demethylase 6A)
- MLLT10 (MLLT10 histone lysine methyltransferase DOT1L cofactor)
- HSPA9 (heat shock protein family A (Hsp70) member 9)
- HNRNPH1 (heterogeneous nuclear ribonucleoprotein H1)
- WDPCP (WD repeat containing planar cell polarity effector)
- MYL6 (myosin light chain 6)
- DST (dystonin)
- DNAJC5 (DnaJ heat shock protein family (Hsp40) member C5)
- EXOC4 (exocyst complex component 4)
- RPLP2 (ribosomal protein lateral stalk subunit P2)
- PRKCE (protein kinase C epsilon)
- UBE2E2 (ubiquitin conjugating enzyme E2 E2)
- PDIA6 (protein disulfide isomerase family A member 6)
- RPL3 (ribosomal protein L3)
- CRIM1 (cysteine rich transmembrane BMP regulator 1)
- CKAP5 (cytoskeleton associated protein 5)
- BCAS3 (BCAS3 microtubule associated cell migration factor)
- DOCK1 (dedicator of cytokinesis 1)
- TBL1X (transducin beta like 1 X-linked)
- FNDC3B (fibronectin type III domain containing 3B)
- PLEKHA5 (pleckstrin homology domain containing A5)
- NUMA1 (nuclear mitotic apparatus protein 1)
- CPOX (coproporphyrinogen oxidase)
- FER (FER tyrosine kinase)
- EFNA5 (ephrin A5)
- SRPK2 (SRSF protein kinase 2)
- CTNNA1 (catenin alpha 1)
- LDHB (lactate dehydrogenase B)
- DYRK1A (dual specificity tyrosine phosphorylation regulated kinase 1A)
- RNF213 (ring finger protein 213)
- NBAS (NBAS subunit of NRZ tethering complex)
- RPL37 (ribosomal protein L37)
- TOP2A (DNA topoisomerase II alpha)
- SPTBN1 (spectrin beta, non-erythrocytic 1)
- UBR4 (ubiquitin protein ligase E3 component n-recognin 4)
- LRP6 (LDL receptor related protein 6)
- ANKS1B (ankyrin repeat and sterile alpha motif domain containing 1B)
- ANKRD36 (ankyrin repeat domain 36)

Decreased expression (100):
- VIM (vimentin)
- AREG (amphiregulin)
- SEMA3A (semaphorin 3A)
- GAPDH (glyceraldehyde-3-phosphate dehydrogenase)
- PHLDA1 (pleckstrin homology like domain family A member 1)
- BIRC3 (baculoviral IAP repeat containing 3)
- DCBLD2 (discoidin, CUB and LCCL domain containing 2)
- PCDH7 (protocadherin 7)
- CCND1 (cyclin D1)
- LMO7 (LIM domain 7)
- SCD (stearoyl-CoA desaturase)
- TMEM41B (transmembrane protein 41B)
- IPO7 (importin 7)
- IL6ST (interleukin 6 cytokine family signal transducer)
- DKK1 (dickkopf Wnt signaling pathway inhibitor 1)
- STARD4 (StAR related lipid transfer domain containing 4)
- BCHE (butyrylcholinesterase)
- MYL12B (myosin light chain 12B)
- ITGB1 (integrin subunit beta 1)
- ADGRG6 (adhesion G protein-coupled receptor G6)
- TMEM123 (transmembrane protein 123)
- HSPA5 (heat shock protein family A (Hsp70) member 5)
- MTAP (methylthioadenosine phosphorylase)
- VCL (vinculin)
- ACTR2 (actin related protein 2)
- ERRFI1 (ERBB receptor feedback inhibitor 1)
- IFIH1 (interferon induced with helicase C domain 1)
- VDAC1 (voltage dependent anion channel 1)
- SLC38A2 (solute carrier family 38 member 2)
- TFPI (tissue factor pathway inhibitor)
- CUBN (cubilin)
- ANXA1 (annexin A1)
- CLDN1 (claudin 1)
- EIF2AK1 (eukaryotic translation initiation factor 2 alpha kinase 1)
- PCNP (PEST proteolytic signal containing nuclear protein)
- TNFRSF10B (TNF receptor superfamily member 10b)
- VMP1 (vacuole membrane protein 1)
- MORF4L2 (mortality factor 4 like 2)
- CCT6A (chaperonin containing TCP1 subunit 6A)
- CCT8 (chaperonin containing TCP1 subunit 8)
- RPS2 (ribosomal protein S2)
- TXNRD1 (thioredoxin reductase 1)
- KLF6 (KLF transcription factor 6)
- CCT4 (chaperonin containing TCP1 subunit 4)
- SRP72 (signal recognition particle 72)
- MDM2 (MDM2 proto-oncogene)
- ERO1A (endoplasmic reticulum oxidoreductase 1 alpha)
- ANKHD1 (ankyrin repeat and KH domain containing 1)
- ZNF217 (zinc finger protein 217)
- ATAD2 (ATPase family AAA domain containing 2)
- HELB (DNA helicase B)
- CCDC47 (coiled-coil domain containing 47)
- NLGN1 (neuroligin 1)
- MMP12 (matrix metallopeptidase 12)
- PABPC1 (poly(A) binding protein cytoplasmic 1)
- CXADR (CXADR cell adhesion molecule)
- FAM177A1 (family with sequence similarity 177 member A1)
- YES1 (YES proto-oncogene 1, Src family tyrosine kinase)
- NFE2L2 (NFE2 like bZIP transcription factor 2)
- TUBB (tubulin beta class I)
- RPLP0 (ribosomal protein lateral stalk subunit P0)
- PNRC1 (proline rich nuclear receptor coactivator 1)
- YWHAB (tyrosine 3-monooxygenase/tryptophan 5-monooxygenase activation protein beta)
- NIPSNAP2 (nipsnap homolog 2)
- PTPRZ1 (protein tyrosine phosphatase receptor type Z1)
- RAD50 (RAD50 double strand break repair protein)
- SPRED2 (sprouty related EVH1 domain containing 2)
- EDARADD (EDAR associated via death domain)
- SLC2A3 (solute carrier family 2 member 3)
- CANX (calnexin)
- RNF168 (ring finger protein 168)
- MASTL (microtubule associated serine/threonine kinase like)
- DDX17 (DEAD-box helicase 17)
- LDHA (lactate dehydrogenase A)
- PPP2CA (protein phosphatase 2 catalytic subunit alpha)
- NAA50 (N-alpha-acetyltransferase 50, NatE catalytic subunit)
- HMGA1 (high mobility group AT-hook 1)
- PSMD2 (proteasome 26S subunit ubiquitin receptor, non-ATPase 2)
- USP34 (ubiquitin specific peptidase 34)
- TAF1D (TATA-box binding protein associated factor, RNA polymerase I subunit D)
- PAIP2 (poly(A) binding protein interacting protein 2)
- FTH1 (ferritin heavy chain 1)
- PARK7 (Parkinsonism associated deglycase)
- DDX1 (DEAD-box helicase 1)
- SMARCC2 (SWI/SNF related BAF chromatin remodeling complex subunit C2)
- XPO7 (exportin 7)
- USP53 (ubiquitin specific peptidase 53)
- BLZF1 (basic leucine zipper nuclear factor 1)
- NIPBL (NIPBL cohesin loading factor)
- GOLGB1 (golgin B1)
- NRG1 (neuregulin 1)
- MOB1A (MOB kinase activator 1A)
- CSNK1A1 (casein kinase 1 alpha 1)
- INTS10 (integrator complex subunit 10)
- ACSL4 (acyl-CoA synthetase long chain family member 4)
- CUL1 (cullin 1)
- ATAD5 (ATPase family AAA domain containing 5)
- CAPZA1 (capping actin protein of muscle Z-line subunit alpha 1)
- LTN1 (listerin E3 ubiquitin protein ligase 1)
- MDH2 (malate dehydrogenase 2)

Set: Irinotecan (hydrochloride)_A-427
Irinotecan (hydrochloride) perturbation in A-427 cell line (Tahoe Therapeutics)
